# Cdk8 19 Senexin Tnf-Alpha GSE101628 3

Organism: Homo sapiens
Source: Enrichr library RNAseq Automatic GEO Signatures Human
Set type: genes differentially expressed between conditions of a GEO RNA-seq study

Up-regulated or higher (250):
AARS1, AC241377.1, ACD, ACTB, ACTN1, ACTN4, ADAM19, ADORA2B, AGPAT5, AL513122.2, ARHGAP22, ARHGAP29, ARMC6, ARPC4, ARTN, ASB13, ASNS, ATF4, ATOX1, BBS10, BCAR3, BLOC1S5-TXNDC5, BMP4, BOP1, C11orf68,
C6orf120, C6orf132, CARS1, CAV2, CCN1, CCNT1, CDC42EP2, CDH3, CDK11A, CDK5RAP3, CDKN1B, CDPF1, CEBPG, CEP68, CHAC1, CHPF, CLIP4, CMTM7, CRIM1, CSTF1, CTDP1, CUEDC1, CYP24A1, DCAF11, DDIT4,
DDX10, DDX28, DHCR7, DHRS3, DHX32, DNMBP, DPH2, DPP7, DUSP4, DUSP5, ECE2, EHF, EIF4EBP1, EMP1, ENC1, EPRS1, ERI1, ERP29, ERRFI1, F2RL1, F3, FHL2, FLOT1, FOXO3, FXYD5,
GARS1, GEMIN5, GOT1, GPRC5A, GPT2, GRPEL2, GTF2A1, GTF2H2C, GUCD1, HAX1, HMGCR, HOXB4, HOXB6, HOXB8, HOXB9, HS3ST1, HTR7, ICAM5, ID1, ID3, INPP4B, IRS2, ITGB4, ITPRID2, JAG1,
JMJD1C, KATNB1, KDSR, KIF18A, KLF4, KLF5, KRT7, KRT8, KRT80, L3MBTL3, LDLR, LIMA1, LMAN2, LRATD2, LRRC20, LURAP1L, LY6G5B, MARS1, MARS2, MBNL2, METTL23, MID1, MKX, MNT, MOSMO,
MRPS16, MRPS23, MSMO1, MSRB3, MT-ND5, MTHFD1L, MTHFD2, MTUS1, MVD, MYADM, MYC, MYEOV, MYH9, NARS1, NAT9, NAV3, NECTIN3, NIT1, NLE1, NOL6, NOLC1, NR2F1, NR4A2, NRIP1, NT5DC3,
NUBP2, OXLD1, PCCB, PCIF1, PCK2, PCSK9, PDE4B, PDGFB, PDP1, PHGDH, PINX1, PIP4P1, PLK2, POLD2, POLR1G, POLR3D, PPTC7, PRELID1, PSAT1, RAP2B, RBM14, RDH11, RECQL5, RHOBTB3, RND3,
RNF31, RNF43, RNF44, RP11-529K1.3, RP11-544M22.13, RPS6KA5, RRP1, SCD, SCHIP1, SDF4, SEMA3C, SENP3, SESN2, SH2D5, SH3BP4, SH3RF1, SHMT2, SINHCAF, SLC25A32, SLC25A39, SLC35F6, SLC37A4, SLC38A1, SLC38A2, SLC6A9,
SLC7A1, SLC7A11, SLC7A5, SMAD3, SOCS6, SOX4, SOX9, SQLE, SRF, SRM, STC2, SYBU, TCF7L2, TEN1-CDK3, TES, TGFBR2, TGIF1, THBS1, THOP1, TINAGL1, TLE3, TMEM129, TMEM203, TMEM268, TMEM97,
TNFSF18, TOM1L2, TRIB1, TRIB3, TSC22D3, TSPAN5, TTC19, TTLL4, TWNK, TXNRD1, UBALD1, UBE2H, UPP1, USP36, VCL, VEGFA, WARS1, WNT16, WWTR1, XBP1, YARS1, ZBED2, ZFP36L1, ZNF562, ZNF827

Down-regulated or lower (250):
AC005943.2 AC010970.2 ACIN1 AFF4 AKIRIN1 AL031664.1 ANGPTL4 ANKRD10 ANKRD50 ANLN ARC ARID1A ARID4B ARL6IP1 ARRDC4 ASPNAT ATAD2 ATF5 ATP1B1 ATXN7L3 BAG3 BCL9L BPTF BRD2 CAMSAP2
CASP7 CAVIN1 CBX2 CCDC85B CCNE2 CCNF CDKN1A CDR2L CEP350 CH17-431G21.1 CHD4 CHKA CHORDC1 CIC CKS2 CLSPN CREBBP CRK CSNK1G1 CSRNP1 CXADR CXXC5 CYP26B1 CYTH1 DBP
DCTN5 DDX17 DDX3X DDX5 DLGAP4 DNAJA1 DNAJA4 DNAJB1 DNAJB4 DUSP7 DYNC1LI1 DYNC1LI2 DYNLL1 DYNLL2 EED EEIG2 EGLN1 EGR1 EHD1 EHD2 EP300 ETV3 EYA3 FADS1 FAM111B
FAM193A FAM8A1 FOS FRMD6 FRRS1 GCLC GJB3 GP1BA GPATCH11 GPRC5B GRHL1 H1-0 H1-10 H2AX H3-3B HELZ2 HEXIM1 HIPK1 HIPK3 HNRNPDL HOOK1 HS6ST1 HSP90AA1 HSPA1B HSPA4L
HSPA8 HSPH1 IBA57 ICOSLG IER2 IER3 ING5 INTS6 IRF1 JADE2 JMJD6 JUN JUNB JUND KANK2 KANSL3 KHDC4 KIAA0513 KIDINS220 KIF20A KLF10 KLF13 KLF2 KMT2C KSR1
LIFR LRP1 LUC7L3 LUZP1 MAP3K3 MAT2A MBD3 MCL1 MDM2 MECP2 MED13 MEPCE MIDEAS MIDN MKI67 MKNK2 MSL1 MTCL2 NAB1 NAB2 NCOA3 NFAT5 NHSL3 NIPA1 NOTCH1
NR2F2 NSD1 NUAK1 NUP50 OSGIN1 PAFAH1B1 PCF11 PCYOX1 PDE4DIP PHLDA2 PIM3 PIP4K2B PNISR PNN POLDIP3 POLR2A PPARA PPM1D PPP1R10 PPP1R9B PPP4R3A PRP4K PRPF38B PXYLP1 RBM39
RCOR1 RDH10 RGPD6 RHOB RNF19A RNF24 RP11-500M8.7 RPUSD1 RRAGC RRM2 RTN4R SACK1G SAR1B SENP3-EIF4A1 SERPINB9 SERPINH1 SERTAD1 SFN SGMS2 SKI SLBP SLC2A1 SLF2 SMTN SNX4
SOCS3 SOS1 SOX8 SPIN1 SPIRE2 SQSTM1 SREK1 SRSF1 SRSF2 SRSF3 SRSF6 SRSF7 SUZ12 SYTL3 TACC1 TAOK1 TENT4B THAP12 TIAL1 TNFAIP2 TNFRSF12A TNRC6C TOB2 TOR1AIP1 TP73
TPRN TRAF4 TRAM2 TRIM27 TUBA1A TUBB2A TUBB4B UBC UBTD2 UHRF1 VDR VPS54 WBP1L WDR26 WSB1 YWHAH ZBTB7A ZCCHC2 ZCCHC24 ZHX1 ZNF318 ZNF503 ZNF620 ZNF654 ZRANB1

Study: GSE101628
